# Lhb OE mouse GSE3348 sample 1041

Organism: Mus musculus
Source: Enrichr library Gene Perturbations from GEO
Set type: genes differentially expressed after knockdown, knockout, mutation or overexpression of the named gene
Resource: http://www.ncbi.nlm.nih.gov/geo/

Up-regulated or higher (197):
5031439G07Rik, Abcg2, Acot1, Acta2, Actb, Actg1, Arf1, Arih1, Atp1a1, Atp5c1-ps, Atp6v0c, Atp6v1g1, B2m, Bbln, BC094435, Bglap3, Btn1a1, C1qa, C3, Ca2, Calca, Ccnb2, Cd14, Cd24a, Cd320,
Cdcp1, Cebpb, Cel, Cfl1, Cidea, Cldn3, Cldn4, Clic1, Clu, Cog6, Cox6a1, Cox7c, Cp, Csn1s1, Csn1s2a, Csn1s2b, Csn2, Csn3, Csnk1a1, Cstb, Ctse, Ctss, Cyba, D17H6S56E-5, Dab2,
Dscaml1, Dynll2, Dynlt1a, Eef1a1, Lbp, Eif3g, Elf5, Erh, Fabp3, Fam20c, Fam3c, Fkbp11, Folr1, Fth1, Rgs16, Gjb2, Gjb6, Gk, Glycam1, Gm11847, Gm15772, Gm4354, Gm6570, Gng5, Gpx4,
Gusb, H2-Eb1, H2ac6, H2az1, H3f3a, Hsd17b11, Hspa5, Hspd1, Id2, Itga6, Jtb, Jund, Kcnn4, Krt19, Lalba, Lamb3, Lcn2, LOC674800, Ltf, Ly6e, Lypla2, Lyz2, Marcksl1, Mfge8, Mt1,
Mt2, Psap, Muc1, Nans, Ndrg1, Nfkbia, Nherf1, Nhp2, Npm1, Nucb2, Pabpc1, Pex11a, Pfkl, Pgk1, Phlda1, Pigr, Plet1, Plin2, Plk3, Plscr1, Ppia, Ppp1cb, Prdx1, Prdx4, Psma2,
Psmc6, Psme4, Ptbp3, Rab18, Rars1, Rbm3, Rbp1, Retreg1, Rnaset2a, Rnf145, Rnf5, Rpl10, Rpl22l1, Rpl37, Rpl41, Rpl5, Rpl7, Rpl7a, Rplp0, Rps11, Rps15a, Rps17, Rps18-ps6, Rps2, Rps24,
Rps26, Rps28, Rps3, Rps7, Saa2, Saa3, Sat1, Sec61a1, Sec61b, Sec61g, Serinc3, Serp1, Spp1, Shroom3, Slc7a5, Slmap, Smad4, Smarcc1, Snx3, Xdh, Sox4, St6galnac2, Stat5a, Tceal9, Tcn2,
Tfap2c, Tmed7, Tmem119, Tmem123, Tmem165, Tmem176a, Tmem176b, Tmsb4x, Tpp1, Tpt1, Traf4, Txn1, Ubb, Ubd, Vamp8, Wap, Wfdc12, Wfdc18, Xbp1, Xist, Zfand5, Zfp706

Down-regulated or lower (403):
Timm23, Aqp1, Ldha, Ndufb11, Fcgbp, Comt, Hmgn1, Cd1d1, Sh3bgrl, Ppp2r5a, Atox1, Col5a1, Ifi27l2a, Prkar1a, Ywhag, Bcap31, H3c14, Apcdd1, Sdhc, Clk1, Sox18, Capns1, Rpl6, Ndufs2, Phlda3,
Btf3, Grcc10, Dmpk, Cd93, Adgrd1, Aldoa, Pxmp2, Htra1, Ces1d, Col4a1, Sparc, Mmp14, Lrg1, Aoc3, Nnat, Hp, Degs1, Orm1, Nomo1, Cebpa, Enpp2, Dusp1, Dnaja1, Mycbp2, Mpp1,
Mapk6, H2-Aa, Igfbp6, Col1a1, Slc1a5, Csde1, Plk2, Myh4, Arglu1, Etfb, Bscl2, Tpi1, Sem1, Slc25a1, Pck1, Mef2d, Fbln2, Rflnb, Myl12b, Arxes2, Cdkn2c, Cav1, Serping1, Stmp1, Apoe,
BC031181, Sgta, Itih5, Elovl5, Mdh2, Arl2bp, Rnase4, Uqcr11, Col6a1, Mknk2, Notch4, Ftl1-ps2, Ech1, Col3a1, Rnf11, Gm10221, Hsp90b1, Gabarap, Msn, Pisd, Tle5, Pltp, Scd1, Serpinb6a, Cox7a2,
Fkbp9, Cidec, Ndufb5, Fxyd1, Mrap, Gstm1, Fkbp1a, H2-T11-ps, Hibadh, Maged1, Lgals1, S100a11, Myl12a, Sorbs1, Tspo, Ugdh, Rack1, Laptm4a, Gja1, Rela, Anxa5, Slc27a1, Ndufb3, Pdha1, Tkt,
Hsd17b4, Tspan7, Adipor2, Trp53inp2, Extl3, Uqcr10, Rabac1, Ndufa7, Myl1, Tpm4, H2-Q7, Nucleolin, Srebf1, Add1, Gdpd3, Ptms, C4a, Mapk14, Fmo1, Hba-a2, Ahnak, H2-D1, Acaa1a, Arl6ip1, Dpt, Phyh,
Sncg, Cyb5a, Gsk3a, Nnmt, Alas1, Acadm, Dhrs7, H6pd, Eif4a2, Gabarapl1, Saraf, Adissp, Gsn, Rpl27a-ps4, Atp1b3, Idh1, Vkorc1, Ly6c1, Serpinf1, Rps10, Pgrmc1, Grina, Mtch2, Fasn, Itpkb,
Brk1, Atp2a1, Serpina3n, Elob, Igkc, Akr1a1, Snrk, Cnih1, Tuba1a, S100a13, Crtap, Cd63, Apoc1, Scarb1, Ugt1a10, Gpx3, Cmbl, Rnasek, Ndufb9, Anxa11, Ltbp4, Gm11353, Bckdhb, Tuba1c, Cd1d2,
Prnp, Sod3, Aplp2, Septin7, Npc2, Mxd4, GM19491, Nfix, Mid1ip1, H2af-ps2, Retn, Ptp4a1, Aco2, Ndufb8, Cited1, Csnk1g2, Mgst3, Rgcc, Ndufa9, Cdh5, Cdo1, Hbb-b1, Hcfc1r1, Cd99, Rnf10,
Myadm, Pfkm, Eln, Gstz1, Gnb2, Uqcrb, Sparcl1, Angptl2, Palm, Cavin3, Sptbn1, Arln, Lpl, Rsrp1, Csad, Echs1, Sgce, S100a10, Col4a2, Sfrp2, 2210419D22Rik, Glrx3, Ly6a, Slc25a4, Ginm1,
Notch3, Eif4ebp1, Atp5mk, Lamp1, Rps19, Ogdh, Ndufv1, Serpinh1, Ramp2, Svil, Cldn5, Alad, Fah, Tmem43, Cck, Chchd10, BC004004, Aamp, Col6a3, Tagln2, Uqcrq, Rnf141, Lrrc58, Ctsl, Tmed4,
Itm2c, Isoc1, Tuba1b, Itm2b, Cavin2, Erdr1x, Eef2, Dbi, Akt2, Pttg1ip, Hba-a1, Laptm4b, Cox17, Plp2, Ndufs5, Eng, Anxa2, Gpd1, Nrp1, Crip1, Dynll1, Plpp3, Arhgdia, Casq1, Dnm1,
Col15a1, Me1, Hadhb, Timp3, Thrsp, Smoc1, Galnt2, Acaa2, Gnai2, Adrb3, Ca3, Ifitm3, Esyt1, 9530068E07Rik, Morf4l1, Hsd17b12, Sar1a, Acly, Adipoq, Gys1, Scd2, Ywhaz, Arfgap2, Hint1, Cd74,
B4galt1, Pygm, Gstp1, Mcam, Plin4, Postn, Anxa6, Anapc5, Hspb8, Rps16-ps2, Mela, Pnpla2, Mtv43, Gdi1, Acta1, Gas6, Cyp4b1, Cox6a2, Gnai1, Scp2, Ctdsp2, Cst3, Eno3, Dhrs3, Sdhb, Pparg,
Bgn, Hsd11b1, Atf5, Glo1, Dnaaf10, Sod1, Pvalb, Cavin1, Rps6, Pcdhga10, Hadh, Uqcrh, Dcn, Gpam, Ghr, Lum, Bsg, Adig, Ifi27, Pgm2, Rbp4, Col1a2, Imp3, S100a6, Mgll,
Pcx, Nucb1, Cyp2e1, Chpt1, Lrp1, Emp1, Art3, Cd81, Aldh2, Lipe, H1f0, Amy1, Acp5, Sumo3, Ypel3, Col6a2, Pdhb, Lep, Shisa5, Rarres2, Cfd, Igkv6-23, Tnnt3, Col5a2, Cs,
Elovl6

Study: GSE3348
